# MGS1097 Murine C2C12 myoblast Tbx15 overexpression v WT GSE70489

Organism: Mus musculus
Source: Enrichr library SysMyo Muscle Gene Sets
Set type: genes differentially expressed in disease samples or models against controls
Resource: http://sys-myo.rhcloud.com/

Up-regulated or higher (94):
Eed Tm4sf1 Aif1l Ccn2 Aldh1l2 Hells Tnfsf9 Cd80 H19 Ppif Mcpt8 Kctd11 Fsaf1 Col8a1 Kcnf1 Dkc1 Mcfd2 Col4a1 B3galnt2 Fhl1 Chchd4 Stbd1 Aldh1a3 Fkbp11 Slc20a2
Serpine1 Dctd Dnaaf2 Dusp6 Gm11451 Col4a2 Pdgfa Plod3 Ccnb1ip1 Atf5 Utp4 Adpgk Tnc Gask1b Fstl3 Sox11 Trmt61a Ccne2 Asb5 Nup153 D030056L22Rik Ccn1 Ereg Il1rl1 Abracl
Dcn Hbegf Sprr2h Brix1 Timm9 Smc5 Rrs1 Rrp1b Fam111a Polk Sema7a Cavin2 Fancb Hacd1 Nup160 Impdh2-ps Orc2 Mogs Cotl1 Atad2 Cinp Jag1 Galnt18 Khdrbs3 Ctps1
Timp1 Ipo4 Rpf2 Ccl17 Acta1 Fst Inhba Ndufaf4 Tagln Mmd Gja1 Arhgap29 Htr1b Serpinb2 Atad1 Rrp9 Naa40 Ly75 Nuak2

Study: GSE70489
